Gene list: BRD-K03449891_foretinib_A549_24_h_3.33_um
Species: Homo sapiens
Database: Harmonizome dataset LINCS L1000 CMAP Signatures of Differentially Expressed Genes for Small Molecules
Set type: small molecule perturbation
Association: gene-small molecule associations by differential expression of gene following small molecule perturbation
Measurement: gene expression by L1000 assay

Increased expression (103):
1060P11.3, A2M, ABAT, ACAT2, AGTR1, AKR1C1, AKR1C2, AKR1C3, ALDOC, AMACR, ANXA4, AQP1, ASAH1, AZGP1, BEX1, BEX3, BEX4, BLNK, BNIP3L, C1orf54, CAMK2N1, CARMIL1, CAT, CEBPD, CFB,
CTSD, CYP4B1, CYP51A1, DAB2, DHCR7, DPP4, ELOVL6, ERG28, FADS1, FCGBP, FDFT1, FDPS, FLRT2, GABARAPL1, GALNT11, GJA1, GNPDA1, GPNMB, GRN, GSDME, GSTA1, H2AC6, HMGCR, HMGCS1, HMOX1,
HPGD, IDI1, IGFBP7, INSIG1, LDLR, LGALS4, LGALS8, LPAR2, MAF, MMP7, MSMO1, MYO6, NEAT1, NMRK1, NPEPL1, NUPR1, ORAI3, P4HTM, PEG3, PGLS, PHYH, PIK3IP1, PROM1, PROS1, PYCARD,
RAB40B, RNF128, SC5D, SCD, SCPEP1, SELENOP, SERPINA3, SIRT3, SLC12A2, SLC16A6, SLC1A1, SLC67A1, SOX9, SPP1, SQLE, SRPX, SRSF5, SULT1A1, SULT1C2, SYNE2, TMC5, TMEM135, TMT1A, TPP1, TRAPPC6A,
VAT1, VDAC1, VNN1

Decreased expression (90):
- PRC1 (protein regulator of cytokinesis 1)
- TPX2 (TPX2 microtubule nucleation factor)
- MAMLD1 (mastermind like domain containing 1)
- MAD2L1 (mitotic arrest deficient 2 like 1)
- MYBL1 (MYB proto-oncogene like 1)
- TIAM1 (TIAM Rac1 associated GEF 1)
- KIF14 (kinesin family member 14)
- RRM2 (ribonucleotide reductase regulatory subunit M2)
- DHRS2 (dehydrogenase/reductase 2)
- ADRB2 (adrenoceptor beta 2)
- CCNF (cyclin F)
- CENPN (centromere protein N)
- KIF18B (kinesin family member 18B)
- DTL (denticleless E3 ubiquitin protein ligase adapter)
- NDC1 (NDC1 transmembrane nucleoporin)
- EREG (epiregulin)
- KIF23 (kinesin family member 23)
- SPC25 (SPC25 component of NDC80 kinetochore complex)
- BIRC5 (baculoviral IAP repeat containing 5)
- AURKB (aurora kinase B)
- SKA1 (spindle and kinetochore associated complex subunit 1)
- PLK1 (polo like kinase 1)
- TFDP1 (transcription factor Dp-1)
- H2AZ1 (H2A.Z variant histone 1)
- CDC20 (cell division cycle 20)
- SHCBP1 (SHC binding and spindle associated 1)
- SIVA1 (SIVA1 apoptosis inducing factor)
- ASPM (assembly factor for spindle microtubules)
- PRDX4 (peroxiredoxin 4)
- HJURP (Holliday junction recognition protein)
- CCNA2 (cyclin A2)
- PLAT (plasminogen activator, tissue type)
- TTK (TTK protein kinase)
- CEP55 (centrosomal protein 55)
- FEN1 (flap structure-specific endonuclease 1)
- RFC2 (replication factor C subunit 2)
- CDK1 (cyclin dependent kinase 1)
- DLGAP5 (DLG associated protein 5)
- TFRC (transferrin receptor)
- ELANE (elastase, neutrophil expressed)
- TK1 (thymidine kinase 1)
- GTSE1 (G2 and S-phase expressed 1)
- EXO1 (exonuclease 1)
- YKT6 (YKT6 vesicular SNARE protein)
- POLA2 (DNA polymerase alpha 2, accessory subunit)
- KRT13 (keratin 13)
- ANP32E (acidic nuclear phosphoprotein 32 family member E)
- KIF4A (kinesin family member 4A)
- BRCA1 (BRCA1 DNA repair associated)
- BUB1 (BUB1 mitotic checkpoint serine/threonine kinase)
- AQP3 (aquaporin 3 (Gill blood group))
- GINS1 (GINS complex subunit 1)
- CKS1B (CDC28 protein kinase regulatory subunit 1B)
- MARS1 (methionyl-tRNA synthetase 1)
- MYBL2 (MYB proto-oncogene like 2)
- TRIP13 (thyroid hormone receptor interactor 13)
- SMC4 (structural maintenance of chromosomes 4)
- NEIL3 (nei like DNA glycosylase 3)
- UBE2C (ubiquitin conjugating enzyme E2 C)
- AURKA (aurora kinase A)
- NEK2 (NIMA related kinase 2)
- CDC25A (cell division cycle 25A)
- NCAPH (non-SMC condensin I complex subunit H)
- RFC5 (replication factor C subunit 5)
- STC2 (stanniocalcin 2)
- FKBP14 (FKBP prolyl isomerase 14)
- TACC3 (transforming acidic coiled-coil containing protein 3)
- CDH3 (cadherin 3)
- PLK4 (polo like kinase 4)
- ORC6 (origin recognition complex subunit 6)
- MKI67 (marker of proliferation Ki-67)
- ATAD2 (ATPase family AAA domain containing 2)
- CDC6 (cell division cycle 6)
- RACGAP1 (Rac GTPase activating protein 1)
- TNC (tenascin C)
- CDCA3 (cell division cycle associated 3)
- NOP56 (NOP56 ribonucleoprotein)
- CSE1L (chromosome segregation 1 like)
- RFC3 (replication factor C subunit 3)
- PBK (PDZ binding kinase)
- PLOD2 (procollagen-lysine,2-oxoglutarate 5-dioxygenase 2)
- MCM10 (minichromosome maintenance 10 replication initiation factor)
- PRPF4 (pre-mRNA splicing tri-snRNP complex factor PRPF4)
- ODC1 (ornithine decarboxylase 1)
- CXCL8 (C-X-C motif chemokine ligand 8)
- H2AX (H2A.X variant histone)
- DBF4 (DBF4-CDC7 kinase regulatory subunit)
- NCAPG (non-SMC condensin I complex subunit G)
- CSTA (cystatin A)
- CENPA (centromere protein A)
